CPC018 A549 24H-BRD-K15519488-10.0
Homo sapiens, Enrichr library LINCS L1000 Chem Pert

Set type: genes differentially expressed after treatment with a drug or compound
Resource: https://clue.io/

Up-regulated or higher (88):
ABCC6, ABHD6, ADCK2, ADCY9, APOOL, ARHGAP28, ASB4, ASPH, ATN1, AVEN, BAZ2A, BRD3OS, CACNA1G, CALU, CAPRIN1, CCKBR, CD163, CEP104, CEP164, CEP57, CNOT3, CRELD2, CTRB2, DMWD, DPF2,
DR1, DTX2, ELF5, FBLN2, GAPDH, GPD2, GUF1, ID3, ID4, IFI44L, IFNA2, IFNW1, IGF2R, IGFALS, IPO7, IRS4, ITGA2B, ITPR1, KARS1, KAT6B, KAT7, KAZN, KCNF1, KDM5B, KDM6A,
KDR, KHDRBS3, KIF22, L1CAM, LAMP2, LOC100507009, LOXL2, LPAR2, LPCAT4, MARF1, MRM1, MVP, NOX4, NPM1, NPRL3, NR4A3, NRG1, NUDT21, OR10J1, PLPP3, PMS2P1, PRDX3, PRNP, PRY, RAB11FIP2,
SEC63, SHTN1, SLC26A1, SOS2, STUB1, SYTL2, TBC1D1, TCF3, TGM2, TM4SF1, TM9SF1, ZNF10, ZNF407

Down-regulated or lower (56):
ABCF3, ADAM28, ADAT1, ADM, AKT3, AMIGO2, ARMH3, ASAP3, B3GALT1, B4GALT3, BMP1, BMP7, C6orf62, CACNA1I, CAPZB, CBLB, CCHCR1, CCZ1, CEND1, CEP83, CIB2, CLN3, CYP1A1, CYP3A43, DAXX,
DDR1, DHRS2, DICER1, DPYD, DSP, ELK4, ETHE1, EVA1B, FDFT1, FDPS, FGF5, FKBP4, GALR2, GDI2, GP2, HADHB, HCN2, HLA-DRA, ID2, INPP1, ITGB3BP, NPC1, PLSCR1, RBM48, SATB1,
SFN, SPEN, TNFRSF4, TSPAN6, UBE3C, WDR26
